Organism: Rattus norvegicus
Source: Enrichr library TG GATES 2020
Set type: genes differentially expressed in rat or human cells and tissues after a compound
Resource: https://toxico.nibiohn.go.jp/english/

Genes (295):
2610008E11Rikl, Abcc3, Dap, Acot2, Acsm2, Adgrv1, Adh4, Agpat3, Agxt, Aif1, Akr1b15, Akr1c1, Akr1c3, Akr1c3l1, Akr7a3, Aldh1a1, Anxa3, Anxa7, Aox1, Aplp1, App, Aqp7, Asb13, Asb5, Asf1b,
Asns, Aspg, Aspn, Atad2, Atp2b2, Atp5if1, BCL2A1A, Bcl6b, Bub1, C1S1, C5h1orf50, C8h11orf65, Ca2, Ca3, Cav2, Ccdc77, Ccnd1, Ccne2, Cd276, Cd63, Cds1, Cenpw, Chchd6, Chd1l, Cidea,
Clec4a3, Crem, Cryab, Cryl1, Csf1r, Csrp2, Cxcl12, Cyfip2, Cyp17a1, Cyp1a1, Cyp1a2, Cyp2j3, Cyp2j4, Cyp3a9, Dctpp1, Ddost, Dlgap1, Dnajc9, Dpyd, Dtd1, Edem2, Ednra, Eepd1, Efna5, Egr1,
Enpp5, Ephx1, Eppk1, Ergic2, Esco2, Etfbkmt, Evc, Fancb, Fcna, Fgf1, Fkbp11, Fkbp5, Flvcr2, Foxn3, Foxp2, Fxyd2, Fyb1, Fzd1, Gabbr1, Gbgt1, Gbp2, Gins1, Glrx2, GM13377, Gmds,
Gnmt, Golt1a, Gpatch4, Gpt, Gpt2, Gpx2, Gsr, Gsta3, Gsta4, Gstm3, Gstm4, Gstp1, Gstt1, Hamp, Hck, Hddc3, Hid1, Hm13, Hmgn2, Hmgn3, Hsd17b2, Hsdl2, Ica1, Id2, Id4,
Il1b, Ilf3, Inhba, Inhbc, Inhbe, Inmt, Insig2, Irak1, Isg20, Isyna1, Itga5, Ivd, Kctd6, Kifap3, Klf2, Krt87, Laptm4b, Lcn2, Ldhd, Lepr, Lgals2, LOC102550246, LOC102554026, LOC501038, Lox,
Lrrc28, Mad2l1, Manba, Mcm4, Mcm6, Mcm7, Me3, Melk, Mgst2, Miox, Mki67, Mlec, Mmgt1, Mms22l, Mnd1, Mrpl51, Msl3l2, Mterf2, Mup4l1, MUP8, Nap1l1, Napsa, Ndc1, Ndufaf1, Nek1,
Neu2, Nfkbia, Nfkbiz, Nipal2, Nol3, Npdc1, Nqo1, Nrep, Nucb2, Nup210, Oaf, Obp3, Odf2l, Onecut2, Oxnad1, Pabpc4, Paqr9, Pck2, Pcna, Pcsk6, Phgdh, Phtf2, Pla2g12a, Plaat3, Plau,
Plcxd2, Plvap, Poc1a, Popdc2, Ppp2r1b, Prlr, PRSS43, Psma7, Ptgr1, Pxylp1, R3hdm2, Rab30, Rab3d, Rad51b, Rb1, Rbp1, Reep5, Reps2, Rexo2, Rfc4, Rnf144b, Rnf170, Rragd, RT1-CE5, S100a4,
Saraf, Sdf2l1, Sec11c, Serf1, Serpina7, Sez6, Sgcb, Shf, Sik3, Sil1, Slc13a3, Slc1a2, Slc22a4, Slc28a2, Slc35e3, Slc38a10, Slc38a2, Ca1, Slc66a3, Slc6a9, Slco1a6, Smim22, Smpdl3b, SMS-PS, Sri,
Ssr1, Ssr2, Ssr4, St8sia1, Stac3, Stard13, Stn1, Sult1e1, Sult2a6, Susd2, Sync, Tcea3, Tceal9, Tef, Tfrc, Thnsl1, Thnsl2, Thyn1, Timeless, Timm21, Tm9sf4, Tmbim7, Tmed3, Tmem150c, Tmem184c,
Tmem79, Tmem9, Trib3, Tsc22d1, Tstd1, Tusc3, Uggt1, Ugt2b1, Ugt2b34l1, Ugt2b7, Uhrf1, Usp9x, Vldlr, Vnn1, Wfdc3, Wnk1, Xpnpep2, Zdhhc2, Zwilch, Zwint

Set: 14d CMA
